Gene list: 9hr furosemide
Species: Rattus norvegicus
Database: Enrichr library TG GATES 2020
Set type: genes differentially expressed in rat or human cells and tissues after a compound
Resource: https://toxico.nibiohn.go.jp/english/

Genes (148):
Abcb1a, Abcc2, Abcg5, Abcg8, Acacb, Acsf2, Adh4, Ahsp, Alas2, AMD2, Ankrd37, Atp23, Atp8a1, Bcl3, Bmp6, C11h21orf91, C5h1orf210, Cars1, Cavin2, Ccl24, Ccnd1, Chd1l, Cmss1, Cobl, Cux2,
Cxcl1, Cyp17a1, Cyp4a8, Cyp4b1, Dipk1a, Dnajb9, Edem1, Eef2k, Eif1a, Elovl6, Eva1a, Fabp4, Fam117b, Fer1l5, Fermt2, Fgd4, Fgfr2, Fosl2, GM44505, Gpd2, Gprasp2, Grb10, Hacl1, Hdhd3, Hspb1,
Ifnar2, Iftap, Il1r1, Il1rn, Il7, Ildr2, Irak3, Jam2, Khdrbs3, Klf2, Lgalsl, Lhfpl2, LOC102548374, LOC102550246, LOC290071, Ltc4s, MCHM2, Mecom, Mest, Mfsd2a, Mst1, Myo18a, Myo1b, Myorg, Nat8,
Nceh1, Nectin2, Nfe2, Nfix, Nfkbiz, Nrbp2, Olfml2a, Pak1ip1, Pard3, Pcbp4, Pdzph1, Pfkfb1, Pnisr, Poll, Popdc2, Ppm1l, Prkaa1, Prkar2a, Procr, Psd3, Pth1r, Ptprf, Rapgef5, Rasgrp2, Rgs2,
Rhbdf1, Rnf141, Ro60, Rsu1, Scap, Scrn1, Sec23b, Senp2, Serpina3n, Sesn2, Sfmbt1, Sgf29, Sh3gl3, Shank2, Siglecf, Slc44a4, Slc4a1, Smagp, Smim14, Snrnp25, St6gal1, Stat3, Tbccd1, Tceal9, Tcf7l1,
Tcf7l2, Tef, Tfrc, Thoc2, Tmco4, Tmem106b, Tmem26, Tmem38b, Tnfaip8l1, Trib1, Tsc22d4, Ube2b, Ugt2b34, Unc5cl, Usf2, Utp20, Vav2, Wdpcp, Wfdc21, Xpnpep2, Zbtb2, Zfp874b, Zscan5b
